Gene set: Ascomycin
Species: Homo sapiens
Database: Enrichr library Proteomics Drug Atlas 2023
Set type: proteins whose abundance changes after treatment with a compound
Resource: https://www.nature.com/articles/s41587-022-01539-0

Up-regulated or higher (147):
- IREB2 (iron responsive element binding protein 2)
- AGPAT4 (1-acylglycerol-3-phosphate O-acyltransferase 4)
- HAS3 (hyaluronan synthase 3)
- RNF149 (ring finger protein 149)
- OSMR (oncostatin M receptor)
- ITM2B (integral membrane protein 2B)
- TIMP2 (TIMP metallopeptidase inhibitor 2)
- IL6ST (interleukin 6 cytokine family signal transducer)
- FGA (fibrinogen alpha chain)
- COL18A1 (collagen type XVIII alpha 1 chain)
- ANGPTL4 (angiopoietin like 4)
- SC5D (sterol-C5-desaturase)
- LDLR (low density lipoprotein receptor)
- APP (amyloid beta precursor protein)
- MPZL2 (myelin protein zero like 2)
- SNX21 (sorting nexin family member 21)
- TNFRSF21 (TNF receptor superfamily member 21)
- HMGCR (3-hydroxy-3-methylglutaryl-CoA reductase)
- ACAT2 (acetyl-CoA acetyltransferase 2)
- S100A14 (S100 calcium binding protein A14)
- GNE (glucosamine (UDP-N-acetyl)-2-epimerase/N-acetylmannosamine kinase)
- LAMC2 (laminin subunit gamma 2)
- YIF1A (Yip1 interacting factor homolog A, membrane trafficking protein)
- TMEM248 (transmembrane protein 248)
- DHCR24 (24-dehydrocholesterol reductase)
- RABAC1 (Rab acceptor 1)
- PTTG1IP (PTTG1 interacting protein)
- MICB (MHC class I polypeptide-related sequence B)
- SERPINE2 (serpin family E member 2)
- APOB (apolipoprotein B)
- HOXB9 (homeobox B9)
- SERPINE1 (serpin family E member 1)
- IGSF8 (immunoglobulin superfamily member 8)
- GINM1 (glycosylated integral membrane protein 1)
- PLD3 (phospholipase D family member 3)
- TMEM263 (transmembrane protein 263)
- CLDN3 (claudin 3)
- UNC13C (unc-13 homolog C)
- SLC17A5 (solute carrier family 17 member 5)
- TNFRSF6B (TNF receptor superfamily member 6b)
- SLC38A2 (solute carrier family 38 member 2)
- FAM114A1 (family with sequence similarity 114 member A1)
- FDPS (farnesyl diphosphate synthase)
- LAMB3 (laminin subunit beta 3)
- VPS37C (VPS37C subunit of ESCRT-I)
- TNFSF9 (TNF superfamily member 9)
- GJC1 (gap junction protein gamma 1)
- ERG28 (ergosterol biosynthesis 28 homolog)
- NDFIP1 (Nedd4 family interacting protein 1)
- UNC5B (unc-5 netrin receptor B)
- ADGRG1 (adhesion G protein-coupled receptor G1)
- HPX (hemopexin)
- IFNGR1 (interferon gamma receptor 1)
- PTPRS (protein tyrosine phosphatase receptor type S)
- CST3 (cystatin C)
- COL13A1 (collagen type XIII alpha 1 chain)
- BLZF1 (basic leucine zipper nuclear factor 1)
- TSPAN3 (tetraspanin 3)
- GJB3 (gap junction protein beta 3)
- ALDOC (aldolase, fructose-bisphosphate C)
- FDFT1 (farnesyl-diphosphate farnesyltransferase 1)
- TMEM135 (transmembrane protein 135)
- PLAU (plasminogen activator, urokinase)
- LSS (lanosterol synthase)
- CLU (clusterin)
- KLK6 (kallikrein related peptidase 6)
- STC2 (stanniocalcin 2)
- LPIN1 (lipin 1)
- CLSTN1 (calsyntenin 1)
- BMP1 (bone morphogenetic protein 1)
- SCD (stearoyl-CoA desaturase)
- IL13RA1 (interleukin 13 receptor subunit alpha 1)
- PDK1 (pyruvate dehydrogenase kinase 1)
- PCSK9 (proprotein convertase subtilisin/kexin type 9)
- ATG2A (autophagy related 2A)
- SYT1 (synaptotagmin 1)
- SQLE (squalene epoxidase)
- PDCD4 (programmed cell death 4)
- PTPRF (protein tyrosine phosphatase receptor type F)
- HS3ST1 (heparan sulfate-glucosamine 3-sulfotransferase 1)
- SEMA7A (semaphorin 7A (JohnMiltonHagen blood group))
- GEM (GTP binding protein overexpressed in skeletal muscle)
- OAF (out at first homolog)
- DHCR7 (7-dehydrocholesterol reductase)
- APLP2 (amyloid beta precursor like protein 2)
- MFGE8 (milk fat globule EGF and factor V/VIII domain containing)
- CST6 (cystatin E/M)
- C4BPA (complement component 4 binding protein alpha)
- LAPTM4A (lysosomal protein transmembrane 4 alpha)
- LRP10 (LDL receptor related protein 10)
- FGB (fibrinogen beta chain)
- NCOA4 (nuclear receptor coactivator 4)
- RNF130 (ring finger protein 130)
- SEC24D (SEC24 homolog D, COPII component)
- AREG (amphiregulin)
- TMEM59 (transmembrane protein 59)
- DKK1 (dickkopf Wnt signaling pathway inhibitor 1)
- ADGRG6 (adhesion G protein-coupled receptor G6)
- PFKFB4 (6-phosphofructo-2-kinase/fructose-2,6-biphosphatase 4)
- PTPRD (protein tyrosine phosphatase receptor type D)
- GRN (granulin precursor)
- FGG (fibrinogen gamma chain)
- SPINT2 (serine peptidase inhibitor, Kunitz type 2)
- HBB (hemoglobin subunit beta)
- CCDC57 (coiled-coil domain containing 57)
- JUND (JunD proto-oncogene, AP-1 transcription factor subunit)
- FOSL1 (FOS like 1, AP-1 transcription factor subunit)
- DBI (diazepam binding inhibitor, acyl-CoA binding protein)
- GLRX (glutaredoxin)
- VASN (vasorin)
- B4GALT5 (beta-1,4-galactosyltransferase 5)
- SUCO (SUN domain containing ossification factor)
- CD58 (CD58 molecule)
- IGFBP2 (insulin like growth factor binding protein 2)
- CPA4 (carboxypeptidase A4)
- TNFRSF1A (TNF receptor superfamily member 1A)
- NDFIP2 (Nedd4 family interacting protein 2)
- HSPG2 (heparan sulfate proteoglycan 2)
- TLL2 (tolloid like 2)
- PBXIP1 (PBX homeobox interacting protein 1)
- IDI1 (isopentenyl-diphosphate delta isomerase 1)
- MSLN (mesothelin)
- NEO1 (neogenin 1)
- COL12A1 (collagen type XII alpha 1 chain)
- ADM (adrenomedullin)
- HERPUD1 (homocysteine inducible ER protein with ubiquitin like domain 1)
- HMGCS1 (3-hydroxy-3-methylglutaryl-CoA synthase 1)
- ACSS2 (acyl-CoA synthetase short chain family member 2)
- DAG1 (dystroglycan 1)
- IGFBP6 (insulin like growth factor binding protein 6)
- P4HA1 (prolyl 4-hydroxylase subunit alpha 1)
- MSMO1 (methylsterol monooxygenase 1)
- MVK (mevalonate kinase)
- CYP51A1 (cytochrome P450 family 51 subfamily A member 1)
- LOXL2 (lysyl oxidase like 2)
- ABCC9 (ATP binding cassette subfamily C member 9)
- UXS1 (UDP-glucuronate decarboxylase 1)
- PFKFB1 (6-phosphofructo-2-kinase/fructose-2,6-biphosphatase 1)
- KDM3A (lysine demethylase 3A)
- PSAP (prosaposin)
- ITM2C (integral membrane protein 2C)
- TNFRSF10B (TNF receptor superfamily member 10b)
- VSIR (V-set immunoregulatory receptor)
- HSD17B7 (hydroxysteroid 17-beta dehydrogenase 7)
- LGALS3BP (galectin 3 binding protein)
- MVD (mevalonate diphosphate decarboxylase)
- TIMP1 (TIMP metallopeptidase inhibitor 1)

Down-regulated or lower (141):
ABHD13, ADAM15, ALKBH7, ANKRD36C, ANTKMT, ATPAF1, AUNIP, B3GALNT1, B4GALT1, BUB1, C1GALT1, C1GALT1C1, C2CD3, CALU, CCDC138, CCNB1, CDC20, CDC25B, CDK5RAP1, CDKN3, CENPE, CHRNA5, CHST12, CHST14, CIAO3,
CISD3, COL6A2, COX7A2, COX7A2L, CPD, DDX11, DDX28, DIPK1A, DIPK1B, DLGAP5, ECHDC3, EGFL7, ELP3, ERAP1, FASTKD2, FASTKD3, FDX1, FECH, FOXRED2, GALNT5, GLG1, GLT8D1, GOLIM4, GREB1, HTD2,
ISCA1, KIF20A, KMT2B, LARGE2, LGMN, LIAS, LMAN2, LTBP1, LTBP4, LYRM1, MAN1A2, MAN2A1, MAN2A2, MANEA, MANEAL, MCPH1, METTL17, MINPP1, MOCS1, MTERF1, MTERF3, MTO1, MUTYH, MYH13, NAGA,
NDUFB7, NDUFB8, NDUFC2, NDUFS1, NDUFS4, NF1, NFE2L3, NPNT, NTHL1, NTN1, NUCB1, NUCB2, ODC1, PET100, PGBD1, PLK1, POLRMT, PPAT, PPIB, PPIC, PPT2, PRDM16, PRIM2, QSOX2, RBFA,
RNFT2, RPUSD4, SACK1D, SCARA3, SDC1, SDE2, SDF4, SDHAF3, SDHB, SERPINC1, SGMS1, SGSH, SLC35B2, SLC35C1, SLC61A1, SLC9D1, SNAP23, SNAPC2, SORT1, SYN2, TCTN3, TGOLN2, TICAM2, TM9SF3, TMED1,
TMED10, TMED2, TMED3, TMED4, TMED9, TPGS1, TRAIP, TTC3, UBIAD1, VIM, XYLT2, ZDHHC13, ZDHHC17, ZDHHC21, ZNF160, ZRANB1
